arsenic-trioxide
Homo sapiens, Harmonizome dataset LINCS L1000 CMAP Chemical Perturbation Consensus Signatures

Set type: small molecule perturbation
Association: gene-small molecule associations by differential expression of gene following small molecule perturbation
Measurement: gene expression by L1000 assay

Increased expression (3):
HMOX1, MEF2C, ME1

Decreased expression (2):
- CEBPD (CCAAT enhancer binding protein delta)
- SNAP25 (synaptosome associated protein 25)
